chlorambucil-3788
Homo sapiens, Harmonizome dataset CMAP Signatures of Differentially Expressed Genes for Small Molecules

Set type: small molecule perturbation
Association: gene-small molecule associations by differential expression of gene following small molecule perturbation
Measurement: gene expression by microarray

Increased expression (97):
ADGRB2, ADORA3, AGXT, AICDA, ALPG, ANK1, APBB1, ATF5, C8orf44, CACNA2D1, CACNG4, CADM4, CCDC198, CD4, CEACAM1, CES3, CGA, CIB2, CORO7, CSF2, CSN3, CT55, CTAG2, DCLK2, DIAPH2-AS1,
ELL, EXTL1, FAM76A, FLOT1, FXYD2, GAS1, GFOD3P, GGT1, GJA8, GOLGA2P5, GP1BB, GUCY1A2, GYPC, HAND1, HDAC11, HDAC6, HFE, HOPX, HSD3B1, IL32, IQCC, IVL, KCNJ4, KCNJ5, KCNN2,
KIF13A, LAG3, LAT2, LINC00652, MAPK8IP3, MC2R, MEAK7, MECOM, MED25, MGAT3, MMP15, MMP17, MST1, MUC8, MYO15A, NOP16, OAZ3, OR6A2, OR7A10, PART1, PHC3, PIGR, PLAAT2, PNPLA3, POU3F2,
PROX1, PRUNE2, RAB11FIP3, RAP1GAP, RASAL2, REEP2, RHAG, RIN3, SERPINA5, SERPINB3, SIDT2, SYN3, TGFB1, TLX3, TNFSF4, TREM1, TTC12, UBE2I, VAV1, VTN, YIF1B, ZNF518A

Decreased expression (98):
CD82 EIF2S3 GTF2I NPM3 ZBTB6 KDM8 MFSD6 RASSF8 NEAT1 LIPG EDIL3 ARSB SLC46A3 GABRB2 POLH ZNF695 PARPBP B3GNT2 KIFC1 ODF2 CCNT1 SCAMP5 CHM GPR21 IPO8
ZNF492 H4C3 TNKS2 ETS1 SLC9A2 ADPRM LOC157562 ENTPD5 AFF4 PRF1 CHRNA9 SCYL2 PTGFR CLEC2B SELL SPIN1 BAX ANP32A-IT1 SEMA7A MOXD1 TCTN2 CBL PDE12 CCDC186 MUM1
OSMR GNA13 ATG16L1 MIS18BP1 SAYSD1 SMG1 TMEM209 H1-3 VLDLR EXOC5 APOL6 CLCN6 ZNF334 TRAC METTL16 RAB36 PADI1 GMEB1 ZNF76 ZNF639 ERCC4 CEP295 RAC3 FRS2 TMEM121
ZNF286A ZCWPW1 ELP6 CDK6 EREG TANC2 H3C3 MACF1 FKBP10 SLAMF7 CCNK SPTBN2 TBL1XR1 CWF19L1 DEPDC1 KPNA5 ARHGEF26 ABHD17B TET3 RFX7 CCP110 LMAN1 COPZ2
